Gene set: CPC005 A549 24H-hydrocortisone phosphate triethylamine-10.0
Species: Homo sapiens
Database: Enrichr library LINCS L1000 Chem Pert
Set type: genes differentially expressed after treatment with a drug or compound
Resource: https://clue.io/

Up-regulated or higher (60):
- ABI2 (abl interactor 2)
- AK2 (adenylate kinase 2)
- AKR1C1 (aldo-keto reductase family 1 member C1)
- ALDH9A1 (aldehyde dehydrogenase 9 family member A1)
- ALDOA (aldolase, fructose-bisphosphate A)
- ANXA2P1 (annexin A2 pseudogene 1)
- ANXA2P2 (annexin A2 pseudogene 2)
- APEH (acylaminoacyl-peptide hydrolase)
- APOBEC3A (apolipoprotein B mRNA editing enzyme catalytic subunit 3A)
- APOBEC3B (apolipoprotein B mRNA editing enzyme catalytic subunit 3B)
- ARFIP1 (ARF interacting protein 1)
- BAZ2A (bromodomain adjacent to zinc finger domain 2A)
- BCS1L (BCS1 ubiquinol-cytochrome c reductase complex chaperone)
- C11orf71 (chromosome 11 open reading frame 71)
- CCDC144A (coiled-coil domain containing 144A)
- CCKBR (cholecystokinin B receptor)
- CD27 (CD27 molecule)
- CD6 (CD6 molecule)
- CDC42 (cell division cycle 42)
- CLEC1B (C-type lectin domain family 1 member B)
- CLN5 (CLN5 lysosomal BMP synthase)
- CLSPN (claspin)
- CYP1A2 (cytochrome P450 family 1 subfamily A member 2)
- DRAP1 (DR1 associated protein 1)
- ELAVL4 (ELAV like RNA binding protein 4)
- EPS8 (EGFR pathway substrate 8, signaling adaptor)
- FXR1 (FMR1 autosomal homolog 1)
- GRIN1 (glutamate ionotropic receptor NMDA type subunit 1)
- HOXB9 (homeobox B9)
- HTR3A (5-hydroxytryptamine receptor 3A)
- IDH2 (isocitrate dehydrogenase (NADP(+)) 2)
- INF2 (inverted formin 2)
- KARS1 (lysyl-tRNA synthetase 1)
- KCNA2 (potassium voltage-gated channel subfamily A member 2)
- KCNJ13 (potassium inwardly rectifying channel subfamily J member 13)
- LAP3 (leucine aminopeptidase 3)
- LARP1 (La ribonucleoprotein 1, translational regulator)
- LOC220594
- MOG (myelin oligodendrocyte glycoprotein)
- MTERF3 (mitochondrial transcription termination factor 3)
- MVP (major vault protein)
- NPBWR2 (neuropeptides B and W receptor 2)
- NPEPL1 (aminopeptidase like 1)
- NPM1 (nucleophosmin 1)
- OR10J1 (olfactory receptor family 10 subfamily J member 1)
- P2RY13 (purinergic receptor P2Y13)
- PGRMC1 (progesterone receptor membrane component 1)
- PKLR (pyruvate kinase L/R)
- PMP22 (peripheral myelin protein 22)
- PNLIPRP2 (pancreatic lipase related protein 2 (gene/pseudogene))
- PROM1 (prominin 1)
- RARB (retinoic acid receptor beta)
- REEP4 (receptor accessory protein 4)
- SEC61A2 (SEC61 translocon subunit alpha 2)
- SLC25A13 (solute carrier family 25 member 13)
- SNTB2 (syntrophin beta 2)
- TNFAIP8 (TNF alpha induced protein 8)
- TRIM13 (tripartite motif containing 13)
- WNT7A (Wnt family member 7A)
- WSB2 (WD repeat and SOCS box containing 2)

Down-regulated or lower (35):
- AAK1 (AP2 associated kinase 1)
- ABCA5 (ATP binding cassette subfamily A member 5)
- ABCA6 (ATP binding cassette subfamily A member 6)
- ABHD6 (abhydrolase domain containing 6, acylglycerol lipase)
- ADRB2 (adrenoceptor beta 2)
- AGPAT1 (1-acylglycerol-3-phosphate O-acyltransferase 1)
- AKT1 (AKT serine/threonine kinase 1)
- AP3S2 (adaptor related protein complex 3 subunit sigma 2)
- CALU (calumenin)
- CARMIL1 (capping protein regulator and myosin 1 linker 1)
- CCL5 (C-C motif chemokine ligand 5)
- CD164 (CD164 molecule)
- CDKN2D (cyclin dependent kinase inhibitor 2D)
- CDV3 (CDV3 homolog)
- CHRNG (cholinergic receptor nicotinic gamma subunit)
- CNOT4 (CCR4-NOT transcription complex subunit 4)
- COMMD8 (COMM domain containing 8)
- CORO1A (coronin 1A)
- CYP3A43 (cytochrome P450 family 3 subfamily A member 43)
- DDR1 (discoidin domain receptor tyrosine kinase 1)
- DIDO1 (death inducer-obliterator 1)
- DNTTIP2 (deoxynucleotidyltransferase terminal interacting protein 2)
- ELOVL6 (ELOVL fatty acid elongase 6)
- ERBB3 (erb-b2 receptor tyrosine kinase 3)
- GRN (granulin precursor)
- GTF2E2 (general transcription factor IIE subunit 2)
- ITGB2 (integrin subunit beta 2)
- NOS3 (nitric oxide synthase 3)
- NOX4 (NADPH oxidase 4)
- NPR2 (natriuretic peptide receptor 2)
- NR3C1 (nuclear receptor subfamily 3 group C member 1)
- PPID (peptidylprolyl isomerase D)
- PROS1 (protein S)
- SH3BP5 (SH3 domain binding protein 5)
- TCP1 (t-complex 1)
